Organism: Homo sapiens
Source: Harmonizome dataset DeepCoverMOA Drug Mechanisms of Action
Set type: drug perturbation
Association: gene-small molecule associations by differential expression of gene following small molecule perturbation
Measurement: protein expression by mass spectrometry

High expression (99):
UTP23, THAP9, CELSR3, SET, KLHL20, PEX1, RPS21, ANKRD39, BCORL1, RNF139, BRCC3, TMEM14C, PPP1R3D, XDH, ATXN7L3, ZDHHC6, FGFR1OP2, OMA1, TSLIG3B, RPL37A, CPOX, ARSK, BET1, NAF1, BORA,
CKS2, NDST1, GNG5, ATP9B, MED17, ZNF395, CCNYL1, MPDZ, JUNB, EWSR1, ZNF724, NUDT6, PBLD, ZBTB7A, NFYA, MYH2, RNF115, C2orf69, DEAF1, TTBK2, SNRPD1, NDUFAF6, SMARCD3, FBXO42, CTNND2,
COL6A6, SLC25A6, TFDP1, FKBP2, DST, ZNF146, RPL3, MEST, SLC35A4, ABHD17B, PRKACB, SUMO1, MTCH2, REEP5, SLC29A1, PAFAH1B2, UBE3B, PRSS8, TACO1, SUPT3H, ADAMTS14, MALSU1, RALGAPA1, SEL1L, LBR,
NQO1, NAPB, MARVELD3, FBXO17, MAN2C1, PPP3CB, POLR1D, UTP14C, B2M, ITGB3BP, GSKIP, SLC4A3, AGFG1, PGK1, ASTE1, FRS2, TRAPPC13, PTK2B, ZCCHC24, TRIB3, PSMD10, XPNPEP3, TAOK2, ABITRAM

Low expression (100):
TLR3, CMC4, NTHL1, USP20, EEF1A1, HIF1A, ITGB2, WDFY2, HSBP1, ANKRD13D, ZNF33A, ALS2CL, DOLPP1, RETREG2, USP27X, ERI3, NFKBIE, TANGO2, ZNF672, PLXNA3, ACTBL2, SNX11, LAMA3, ETNK2, LSM5,
MPZL2, ZNF3, RNF220, DNAJC5, ZMYM5, SNRPF, GCH1, NDEL1, CHKB, IFT70A, ATMIN, TMCC1, WSB1, ENTPD7, TNFAIP8, RITA1, DAP, CHMP3, ADCY6, PHC1, CLN8, EPHX4, RAB30, CHTF8, HLA-F,
MYH6, SON, SLC25A16, IL10RB, DNAJC10, NRM, HSPA12B, SEPTIN4, ZNF670, MID2, EIF5A2, IER3IP1, CDC26, MOCS1, PXYLP1, TIMP1, HMG20A, TMEM102, VMA21, CDK14, STEAP2, OGFRL1, ATG4D, OTUB2, CCDC88A,
PRCP, SH2B1, ITPR1, CEBPZOS, ASPHD2, IFI30, IGFBP5, KLHL27, CIRSR, ANTKMT, RASSF2, CCSER2, MCM9, PLK2, HLA-B, DDX60, BLOC1S4, FBXO33, AP4S1, HGFAC, NRBP2, PNPLA2, DNAJB2, ERO1B, ATP1A4

Gene list: 2-PMPA
Link: https://pubchem.ncbi.nlm.nih.gov/compound/10130754
